PQ-401
Homo sapiens, Enrichr library LINCS L1000 Chem Pert Consensus Sigs

Set type: genes differentially expressed after treatment with a drug or compound
Resource: https://maayanlab.cloud/sigcom-lincs/#/Download

Up-regulated or higher (242):
ABCA1, ABHD18, ABHD2, ABL1, ACKR3, ACTG2, ADAM10, ADAMTS1, ADAMTS5, ADD3, ADGRG6, AHCYL1, AKAP17A, ALDH3A2, ALDOC, AMDHD2, ANXA10, ANXA4, ANXA5, APOLD1, ARG1, ARHGEF6, ASL, ATP1A1, ATP8B1,
ATP8B4, ATP9A, BACE2, BCAS1, BCHE, BEX1, BTBD3, C2CD2, C9, CAPN2, CAST, CCN1, CCNG2, CCNL2, CD40, CD82, CEACAM6, CES1, CETN3, CFTR, CHD9, CHMP2A, CLCN3, COG7, COL4A1,
COL4A2, COL6A2, CRK, CRP, CRYBG1, CXADR, CYP3A5, DDIT3, DDIT4, DDR2, DEFB1, DIAPH2, DIP2A, DLC1, DLG1, DNAJB1, DSP, DUOX2, DUSP10, DUSP6, DYNC1H1, ECHDC2, ECM1, EDNRA, EGR1,
EGR3, EIF5, ENPP1, EPHA3, ETS2, EXOC5, F2R, F2RL1, FDFT1, FGL1, FLNA, FLNB, FOSL2, FOXF1, FSTL1, GLUD2, GMDS, GOLGB1, GPX2, GSAP, GSS, GSTZ1, GTF2H3, GULP1, HACD3,
HAMP, HERPUD1, HEXB, HK2, HLA-DQA1, HMGCS2, HNRNPDL, HOXB6, HPGD, HPS5, HSD11B1, IFI27, INPP4B, IQGAP1, IRS1, ITGA6, KMT5B, KRT15, KRT8, LAT2, LOXL2, LSM5, MAGEA11, MAGT1, MAN1A2,
MAP2K7, MARF1, MBOAT7, MCL1, MCUR1, ME3, MET, MICAL1, MLPH, MMP12, MMP7, MMP9, MPC2, MPHOSPH8, MSL1, MSX1, MT1E, MT1F, MT1G, MT1M, NCOA6, NF1, NOTCH2NLA, NOVA1, NPDC1,
NPIPB3, NR1D2, NXF3, OLFM4, PALLD, PAN2, PBRM1, PBX3, PCCA, PDZK1, PFKL, PGF, PHGDH, PHIP, PHLDA1, PKM, PMEL, PPFIBP2, PPID, PPP2CB, PTCH1, PTTG1IP, PTX3, QKI, QPCT,
RAB13, RCN2, RNF128, RPS27L, RRAGA, RRAGC, SASH1, SCAMP1, SCAND1, SEMA6A, SLC22A1, SLC25A13, SLC38A2, SLC39A14, SLC67A1, SLC7A11, SLCO4A1, SOD2, SORT1, SPIN1, SPINK1, SQSTM1, SRC, STX3, TAF1D,
TARBP1, TBX2, TCF12, TFF3, TFPI, TIMM17B, TJP2, TMC5, TMEM259, TMEM50B, TMPRSS2, TNFRSF10B, TNKS, TOX3, TRO, TRPM4, TSPAN3, TSPAN8, UAP1L1, UBA1, UFL1, UGT2B15, UGT2B28, VEZF1, VNN1,
VPREB1, WASHC4, WASL, WDTC1, WNT5A, YWHAE, ZBTB20, ZBTB38, ZFYVE16, ZKSCAN1, ZNF160, ZNF224, ZNF430, ZNF611, ZNF638, ZNF665, ZNF721

Down-regulated or lower (243):
A2M, ABCC5, ABCG1, ABCG2, ACSL4, ADGRE5, AGL, AKR1C3, ALOX5AP, AMMECR1, ANXA1, APOC1, AQP1, AQP3, ARHGDIB, ASPN, ASS1, AUNIP, AURKA, AXL, BAMBI, BASP1, BIN2, C3, CALM3,
CCNB2, CCND2, CCND3, CD1B, CD1E, CD2, CD52, CD8A, CD96, CDC25A, CDC42SE1, CDK2AP1, CFB, CHI3L2, CHN1, CILP, CLU, COL2A1, COMP, CORO1A, COTL1, CPA3, CPB1, CRABP1, CRABP2,
CSTA, CXCL14, CYCS, CYP1B1, CYTL1, DENND1A, DENND1B, DEPTOR, DHCR7, DLK1, DLST, DNAJC7, DSCC1, DUSP2, EIF5B, ELP5, EMC3, EPYC, FABP4, FABP5, FBLN5, FBXL12, FCER1A, FCGR2B, FCGR2C,
FGFBP1, FJX1, FKBP1A, GAL, GALNT14, GALNT2, GLIPR1, GNAS, GPC3, GPX3, GRIA2, GUK1, GYPC, HEY1, HIRA, HMGCS1, HMGN3, HNRNPA1, HSPA1A, IDO1, IFIT1, IFITM1, IGFBP2, IL2RB, IL2RG,
IL32, ITGAE, ITM2A, JAG1, JMJD6, JPT1, KCNK1, KLK10, KLRB1, KRT14, KRT6A, KRT6B, LAMP3, LCK, LMCD1, LPAR6, LRRC59, LTF, MALL, MAOA, MAOB, MCOLN1, MFAP5, MGP, MICAL2,
MMP10, MRPL19, MRPL35, MRPS16, MRPS2, MS4A6A, MSLN, MXRA5, MXRA7, MYBL1, NCKAP1L, NHERF1, NINJ2, NME4, NPM3, NR2F1, NTRK2, NUAK1, OAS3, OLFM1, P2RX5, P3H2, PCNA, PCSK6, PDGFC,
PDLIM3, PEG10, PFN1, PGC, PIGB, PLEKHF2, PLIN1, PLK1, PLXNA2, PNMA8A, PODXL, POLE3, PPOX, PPP1R16B, PRKAR2B, PRPF4, PSMD5, PTK2, PTP4A1, PXMP2, PYGM, RAD23B, RBP1, RCBTB2, RFC5,
RFTN1, RGCC, RGS10, RNASE1, ROBO1, RPS4Y1, RRS1, S100A2, S100A4, S100A8, S100A9, SAMD4A, SAR1A, SAT1, SCRG1, SERPINB9, SERPINE2, SERPINF1, SERTAD2, SFN, SIGLEC1, SKP2, SLC22A4, SLC27A2, SLFN12,
SLPI, SMYD2, SNCAIP, SP110, SPON1, SPRR1A, SPRR1B, SQLE, SUB1, TAPBP, TAPBPL, TBC1D31, TFR2, TFRC, TGFBI, THBS2, THBS4, THEMIS2, TIMM17A, TIMM22, TIMM9, TNNT1, TOB1, TOX, TRIB2,
TRIM14, TRPS1, TSPAN7, TUBA4A, TUBB6, TWIST1, TXNDC9, TYROBP, UBE2N, VSNL1, WASF1, WASF3, WSB2, WT1, YWHAH, ZCCHC2, ZFAND1, ZFP36L2
